Organism: Homo sapiens
Source: Harmonizome dataset Carcinogenome Chemical Perturbation Carcinogenicity Signatures
Set type: small molecule perturbation
Association: gene-small molecule perturbation associations by differential expression of gene following small molecule perturbation
Measurement: gene expression by L1000 assay

Increased expression (102):
GPER1, TAC4, CYCS, KLHL21, ADGRE5, ST3GAL5, MLLT11, PPP1R13B, UBQLN2, LCN2, HERC6, PPARG, CARMIL1, CHMP6, SNAP25, EPHA3, HLA-DRA, CASP2, NOSIP, CHN1, STXBP2, TBPL1, NMU, KIF5C, CEBPD,
GATA3, GPATCH8, ZIC1, DNM3, PABPC3, TIAM1, PLSCR3, GDPD5, RBM34, SEMA4D, DDX42, TFF1, SSBP2, TMEM35A, STMN2, FAM117A, INA, BAMBI, CHGB, CORO1A, PIGZ, LPAR2, MAPKAPK5, NUP42, RPL36AL,
CTNNB1, SKIC2, MACROH2A2, EVL, PRSS16, NAP1L3, LEFTY1, SLIRP, EHD3, AKIRIN1, POU2AF1, SLC22A17, MXRA7, JADE2, DROSHA, HOMER1, PADI3, ID1, NEFH, CLCN2, FKBP9, SIRAL2, COCH, PRPSAP1, PLAAT1,
PDCD4, GNL2, MAPKAPK2, UGT8, AMBN, SIRT3, SEMA5A, SPTAN1, SNRNP40, IGSF1, DDX5, GALNT12, TFDP2, PMS2, TLN1, RLIM, DYNC1I1, ST8SIA1, SAP30BP, LSM12, SLC25A46, FAM168B, AXIN1, ELP4, SLC38A10,
UBE2O, PTPRS

Decreased expression (75):
- DNAJA3 (DnaJ heat shock protein family (Hsp40) member A3)
- IARS2 (isoleucyl-tRNA synthetase 2, mitochondrial)
- DNAJB1 (DnaJ heat shock protein family (Hsp40) member B1)
- HACD3 (3-hydroxyacyl-CoA dehydratase 3)
- CNDP2 (carnosine dipeptidase 2)
- LOC124907782 (dual specificity protein phosphatase 22)
- PPP2R3C (protein phosphatase 2 regulatory subunit B''gamma)
- YTHDF1 (YTH N6-methyladenosine RNA binding protein F1)
- MRPS2 (mitochondrial ribosomal protein S2)
- HERPUD1 (homocysteine inducible ER protein with ubiquitin like domain 1)
- DHRS7 (dehydrogenase/reductase 7)
- LDHD (lactate dehydrogenase D)
- CCNB2 (cyclin B2)
- NRIP1 (nuclear receptor interacting protein 1)
- ZMIZ1 (zinc finger MIZ-type containing 1)
- HLA-DMA (major histocompatibility complex, class II, DM alpha)
- YME1L1 (YME1 like 1 ATPase)
- FGFR4 (fibroblast growth factor receptor 4)
- CASP7 (caspase 7)
- SLC35F2 (solute carrier family 35 member F2)
- OXA1L (OXA1L mitochondrial inner membrane insertase)
- SCAND1 (SCAN domain containing 1)
- CLIC4 (CLIC family member 4)
- NHLRC2 (NHL repeat containing 2)
- UQCC1 (ubiquinol-cytochrome c reductase complex assembly factor 1)
- HNMT (histamine N-methyltransferase)
- TES (testin LIM domain protein)
- KCTD3 (potassium channel tetramerization domain containing 3)
- PACRG (parkin coregulated)
- ALDH1A1 (aldehyde dehydrogenase 1 family member A1)
- RRP15 (ribosomal RNA processing 15 homolog)
- FBXL12 (F-box and leucine rich repeat protein 12)
- MCAT (malonyl-CoA-acyl carrier protein transacylase)
- HMOX2 (heme oxygenase 2)
- PAM16 (presequence translocase associated motor 16)
- DDTL (D-dopachrome tautomerase like)
- TFEC (transcription factor EC)
- ALDH7A1 (aldehyde dehydrogenase 7 family member A1)
- PSMD10 (proteasome 26S subunit, non-ATPase 10)
- IDH1 (isocitrate dehydrogenase (NADP(+)) 1)
- CD58 (CD58 molecule)
- AADAC (arylacetamide deacetylase)
- TP53BP2 (tumor protein p53 binding protein 2)
- ZNF500 (zinc finger protein 500)
- HSPA1B (heat shock protein family A (Hsp70) member 1B)
- CCNH (cyclin H)
- ATP10D (ATPase phospholipid transporting 10D (putative))
- GET1 (guided entry of tail-anchored proteins factor 1)
- CACNG3 (calcium voltage-gated channel auxiliary subunit gamma 3)
- CDKN2B (cyclin dependent kinase inhibitor 2B)
- ANXA3 (annexin A3)
- CYB5A (cytochrome b5 type A)
- MGRN1 (mahogunin ring finger 1)
- E2F6 (E2F transcription factor 6)
- CD46 (CD46 molecule)
- ZNF263 (zinc finger protein 263)
- HMG20B (high mobility group 20B)
- WWC3 (WWC family member 3)
- PRPF4 (pre-mRNA splicing tri-snRNP complex factor PRPF4)
- KITLG (KIT ligand)
- MCFD2 (multiple coagulation factor deficiency 2, ER cargo receptor complex subunit)
- PILRB (paired immunoglobin like type 2 receptor beta)
- ARFRP1 (ARF related protein 1)
- OLR1 (oxidized low density lipoprotein receptor 1)
- FZD6 (frizzled class receptor 6)
- NEDD4 (NEDD4 E3 ubiquitin protein ligase)
- AGPAT2 (1-acylglycerol-3-phosphate O-acyltransferase 2)
- CDC7 (cell division cycle 7)
- NDUFS1 (NADH:ubiquinone oxidoreductase core subunit S1)
- EIF2D (eukaryotic translation initiation factor 2D)
- ABCA12 (ATP binding cassette subfamily A member 12)
- RPP40 (ribonuclease P/MRP subunit p40)
- MAPK1 (mitogen-activated protein kinase 1)
- LAMP2 (lysosome associated membrane protein 2)
- DYNLRB1 (dynein light chain roadblock-type 1)

Gene set: CRCGN008_HEPG2_24H:B14
metronidazole 20.5 um perturbation at 24 h in HEPG2 (Carcinogenome)
